Organism: Homo sapiens
Source: ChEA3 benchmark signatures
Content: genes that go down after a single transcription factor is knocked out, knocked down or overexpressed (GEO study)

Genes (326):
PSMD14, EIF3K, H3P6, NUCKS1, H2BC12, RPL3, CYC1, RCAN1, CCNB2, DBI, HMGN4, ATP6V0D1, KPNA2, AFG3L2, TROAP, TPI1, PTDSS1, EZR, MEA1, RIC8A, RBMS1, FTL, LYPLA1, ARL5A, RABGEF1,
JTB, CDC25B, PSMD6, HSP90AB1, HSP90B1, MAGEA3, TPD52L1, IER2, USP1, SLC25A3, HADHB, RAD21, CEBPB, PTBP1, DAD1, ATRAID, ITGB6, UBB, PSME1, UBC, FHL2, FOXM1, MLF2, YWHAB, RAB13,
MIF, DHRS2, PTMAP5, MRPL15, GNAS, SULT1A1, GNPDA1, RPL21, SUPT16H, HSPB1, BORA, BMI1, UQCRFS1, PPCS, ARL6IP1, POLE3, OIP5, ADIPOR1, PTTG1, RPS28, SELENOT, ENO1, ESRP2, KIF18B, PGD,
BACE2, AKR1C1, ATP6V1A, MCM6, CLTA, MT1F, TUBA1C, B4GALT5, ASF1B, PRPF40A, MYL9, STUB1, CAPNS1, BCAP31, SETP4, CCT4, CDC50B, PSMC5, CCNB1, CTCFL, UBE2A, TMED2, TXNRD1, AGPS, GGCT,
F8A1, SRP14, ERP29, ZNF706, RPP40, GINS2, TCEA1, GCLM, YTHDF1, COTL1, PABPC1, RNF103, RRM2, TPD52L2, RPS13, APEX1, INHBB, CDIPT, GORASP2, DYNLL1, SKP2, HIGD2A, BRD2, MAPK6, GTF3A,
DUT, RNF4, MYO1B, SHC1, TACSTD2, SYNGR2, SLC25A24, BABAM1, RPL23, SELENOW, PFN2, HACD1, NAA15, DR1, CLNS1A, GPN1, TMEM248, NONO, NPIPA1, LSM4, POLR2E, GNG5, EIF3D, GFUS, ZNF148,
HJURP, BEX3, UGT1A10, LMNA, TMED10, KDELR2, ACTG1, NDEL1, CAPZA1, CD59, LRRC59, CHCHD2, TUBB4B, NBPF10, HMGB3, TMX1, ISCU, NQO1, GANAB, NPM1, TRIM16, HMGB1, GABARAP, MMADHC, ETFB,
RPL4, GAPDH, CKAP2, CBR3, DPM1, RPSA, PTTG1IP, RPS3, B2M, WWC1, HMGN1, RBBP7, RPL30, PPP2R1A, HNRNPF, GLRX5, BLVRB, SET, DRG1, DCUN1D1, GPSM2, MT1H, HMGA1, RPL7A, PSMA3,
HMGB2, TPT1, KIF5B, PIMREG, HSP90AA1, DCTPP1, DAZAP2, DHCR24, PSAT1, CALM2, SRP9, CCNA2, MT1X, STIP1, HNRNPK, MAGEA12, AMMECR1, PRPS1, RHEB, LASP1, KIF2C, FOXO3, HERPUD1, NPTN, PSMA7,
ACD, COX8A, CENPA, WDR77, TIMCC, FZD6, TMA7, HPCAL1, EIF4H, KIF14, CCT5, ASS1, ARL6IP5, GDI2, M6PR, PSMA1, RPS17, CFL1, S100A10, PLOD3, LY6E, MAGED1, RPL7, NUCLEOLIN, SEPTIN2,
SRSF8, ZC3H15, MTCH1, SUMO3, PPP1R11, HNRNPC, CEP55, TBCB, CKMT1A, NELFCD, VTI1B, TPX2, ACTN1, RPL34, NELFB, HYOU1, CANX, MAGEA6, H3-3B, TXNIP, ZDHHC7, SNRPG, ATP5PB, PGRMC1, PTGES3,
SLBP, EEF1G, RPL13, KARS1, DDX5, SFN, CCT6A, TUBB3, PPP2CA, DAP, ACTB, MRPL3, RLIM, SRSF3, PTMA, NEK2, YARS1, PABPC4, GNL3, CCT3, ANXA2P2, HNRNPA1, NIT2, ADRM1, UGT1A4,
PGM1, GID8, COMMD3, ZNF93, CDKN3, POLD2, HDGF, ANXA5, RPLP0P6, NUSAP1, CHMP3, KIF20A, TAGLN2, PHB2, SPCS1, KRT18, RHOD, RPS24, RNH1, MAGEA2B, STT3A, EEF1B2, RBM47, IDH1, WDR45B,
CYCS

Experiment: FOXM1 SIRNA HUMAN GSE2222 CREEDSID GENE 853 DOWN
